Set: BRD-K31490008
Species: Homo sapiens
Database: Harmonizome dataset LINCS L1000 CMAP Chemical Perturbation Consensus Signatures
Set type: small molecule perturbation
Association: gene-small molecule associations by differential expression of gene following small molecule perturbation
Measurement: gene expression by L1000 assay

Increased expression (209):
FSTL1, TMPRSS15, SLC13A2, NCK2, PDX1, CRY1, POLR3G, CRNN, RNF5, UBE2L6, AQP3, DENND2A, PPY2P, KL, SLC25A1, AMD1, TWNK, PPM1E, DTNA, RPL3L, EFNB3, PMEL, SLC22A4, PPP4R3B, NXN,
SSBP2, SRRD, HK1, FAM110D, URB1, KLHL23, ZIC1, THPO, KIF5C, DNAJB2, KRT4, PNLIPRP2, CDA, RNFT2, LETM1, SMUG1, CNGA3, WNT1, PSMC3IP, GAS2L1, GCAT, FZD7, SH3TC1, PDE11A, FABP5,
LHX5, ZZEF1, MAGEB2, PLSCR3, ACOX3, CREB5, CCDC92, PITPNC1, FGF8, CD247, PRDX2, HPCAL1, PRKN, LAMA1, FZD3, NFE2L2, TMEM184B, GPR25, MPV17, HTR7, NLGN3, FJX1, C1orf21, SOX11, ATP1A2,
ZNF804A, CRIP1, NTAN1, ARMH3, MYOM2, UBE2L3, RIT2, CHML, TRPM8, KDELR3, TPI1, TMEM158, LZTR1, FABP7, ACACA, ORMDL2, ADGRE5, ST8SIA5, STK32B, LITAF, HDAC4, RLBP1, TXLNG, ZBTB10, MCCC2,
COPZ1, GDF11, SCO2, RTL8C, MCAT, GDPD5, GUCY2D, LGI1, ST3GAL5, INPP5K, TCF7L1, BEAN1, HOOK2, CCDC82, CD3E, GNAT1, MINAR1, FADS1, BACE2, CPLX2, ASTN1, TPD52, CD160, GAL3ST1, HTR7P1,
STX2, CWH43, TMSB15A, WFS1, PCNX2, ITPK1, WWOX, DNAJC28, EMP3, GRIN2D, ITGB1, FAM186A, NLGN1, PSMB9, GTPBP1, AKR1B1, DRD4, DDX10, TAC1, NCOA1, MYH7, MAGEB1, CRIP2, BLVRA, KIAA0408,
FER, TTLL12, OGFOD2, PTGES3, ADGRG1, MOK, MYBL1, IRX4, RAB11FIP5, SLC5A1, NPHS1, SAP30BP, TXN2, ZFX, ICAM2, ASB7, ROBO3, THAP7, MYEF2, MAGEC1, RND2, TNIP1, NINL, QKI, NECAB2,
FAM234B, BBS10, NELL1, BLVRB, RHOQ, KAZALD1, MRPL36, VCX2, CTAGE11P, AGRP, SUV39H2, REPS2, RHOF, LPCAT1, MUSK, TLE2, ROPN1B, AXL, CLCN4, ART3, ADAMTSL2, COCH, ZNF711, S100A10, CPVL,
DDX42, TNFSF12, FNBP1L, MYH6, ZFP2, PCDH8, DHRS11, PACSIN3, CACNA1G

Decreased expression (268):
CLASRP, CHST4, INPP5B, RAB14, GPX2, CYP1A2, RPS16, GML, FGF7, DERL1, NCOA3, CD82, UFL1, SYPL1, SLCO1A2, TDO2, KIFC1, LRP12, TAAR5, SUGP2, CDC50A, CDH11, TM2D1, BCL6, PRRC1,
PPIG, GPRIN2, GH2, MASP2, TAF5L, DEPDC1, KIF5A, C7, TSHB, CMAHP, CLEC1B, BDH1, MATN1, GABPB1, MAP3K5, STK17B, LAT2, IFNGR1, NAPG, WIPF2, MCM4, BCL2L14, ROCK1, RPS8, PEPD,
KDM5D, SLC10A1, IRAG2, PAX8, SMCP, FOXA2, TWSG1, COPB1, WASHC5, SP4, PTPN2, CSHL1, ELF1, TMEM47, CEACAM5, CFHR2, KAT6A, TASL, AOX1, SMNDC1, THOC1, MAPK8, SPIN1, TMPO, CYP2E1,
HTR2A, EFR3B, RNF139, FGA, TEC, RNF39, CHRM5, RPS3, AIP, LAX1, RARB, GNB5, HP, CHD4, SERPINB10, UVRAG, SPDEF, ZNF701, MTDH, C8B, LRRC41, YTHDF2, FBN1, CCNL2, TCAF1,
ADH1A, NSD3, THAP1, HSD17B3, CHD2, OR7A5, SAA4, ARL2BP, LOX, ZIM2, PTBP3, LGI2, EML2, CSNK1G1, PTK2B, SMC3, TRIM66, SENP6, C4BPA, KLHL27, LARP7, CACNG5, UTY, IL19, SLCO1B3,
HTR1E, ALPK1, GOLGA2, PRY, MAS1, ZPBP, PTPN6, MYCBP2, RPL5, BUB1, TMSB4Y, UXT, NDUFV2, CDK5RAP2, HOXB6, VSNL1, ARHGEF38, LRRC37A3, KIFBP, DDX3Y, RNF146, CACNB4, F7, ZNF264, ANP32B,
RTCA, NCR2, HMGB1, ZDHHC3, NOX1, FUBP1, SMC2, GNAI3, KYAT3, PZP, ADH7, MTO1, AASDHPPT, C6, DLG1, INE1, SMARCA5, TFAM, ZNF224, RANBP9, SUMO1, RABL6, FCHSD2, DHX9, RASSF9,
CARTPT, CCKAR, MMP19, TNFRSF10D, HTR1F, MEGF9, RSRC1, GPR75, CHST1, TUT4, PTGFR, FGG, CYP4F12, CRYGB, LAMA3, LMTK2, CLEC11A, ANKRD12, NUP133, GMEB1, GPR107, HTATSF1, SLC17A9, NCKAP1L, OR52A1,
IL33, SCAF8, DTX4, CEPT1, DHX38, NIPBL, AKR1C4, SLCO1B1, MATR3, CMKLR1, TRIM22, TOP2A, RAB2A, CTR9, RBMX, SVEP1, ARK2N, ZNF44, SULF1, PNN, MAGOH, PLCG2, CNTFR, RHBG, GCKR,
FMO3, SPP2, LUC7L2, SETD1B, CDK14, CHTOP, HPS5, BAAT, RAF1, MDM2, ARL6IP5, IL17RA, SYF2, ZBTB14, IPO7, PTS, PARP1, SLC38A2, GAB2, ZNF507, UBE2W, EBAG9, SS18, ENC1, ONECUT1,
MMP12, MCC, CHRM4, NIPAL2, SCN10A, DDX50, NXF3, PPFIBP1, FOXN2, SEC62, LIMD1, PLXNB1, PDPR, MYB, RBM5, NFYB, IHH, COIL
